Set: AMER1 OE human GSE34715 sample 61
Species: Homo sapiens
Database: Enrichr library Gene Perturbations from GEO
Study: GSE34715
Set type: genes differentially expressed after knockdown, knockout, mutation or overexpression of the named gene
Resource: http://www.ncbi.nlm.nih.gov/geo/

Up-regulated or higher (273):
ABHD17A, ACLY, AGPAT1, AKR1B1, ALDOA, ANP32B, AP2S1, APRT, ARPC1A, ATP5F1B, ATP5MC1, ATP5MC2, ATP5ME, ATP5MF, ATP5MG, ATP5MJ, ATP5MK, ATP5PD, ATP5PO, ATP6V1F, B2M, BAG6, BANF1, BEX3, BOLA2,
BOLA3, BSG, BTF3, C1QBP, CAPNS1, CCT4, CCT7, CDC20, CFL1, CHCHD2, COPS6, COX4I1, COX5B, COX6A1, COX6B1, COX7A2, COX7B, COX8A, COXFA4, CS, CSNK2B, CTDNEP1, CUTA, DAD1, DANCR,
DBI, DCTN3, DCXR, DDB1, DGCR6L, DHFR, DYNLL1, ECHS1, ECI2, EEF1G, EEF2, EIF3CL, EIF3E, EIF3G, EIF3I, EIF3K, ELOB, ENO1, FAU, FBL, FTH1P5, FTL, GCSHP5, GNG5, GNPAT,
GPI, GPX1, GPX4, GSTO1, H3P6, HMGN3, HSD17B10, HUWE1, IRAK1, ITGAE, JTB, KARS1, LAMTOR4, LDHA, LDHB, LGALS3BP, LOC728825, LSM3, LTAP1, MDH1, MIF, MIR1244-3, MLF2, MRPL3, MRPL40,
MRPS15, MRPS24, MTHFD1, MXRA7, MYL6, MZT2A, NAA10, NAA38, NACA, NAXE, NDUFA1, NDUFA11, NDUFA12, NDUFA13, NDUFA3, NDUFAB1, NDUFB10, NDUFB11, NDUFB2, NDUFB3, NDUFB9, NDUFS5, NDUFS6, NEDD8, NGRN,
NHP2, NME1-NME2, NOP10, NPM1, NPM3, NT5C3B, OAZ1, ODC1, OST4, PABPC4, PARK7, PCBP2, PEBP1, PEG10, PFDN5, PFN1, PGRMC1, PHB1, PHB2, PKM, POLR2I, POLR2J, POLR2L, PPA1, PPIB,
PRDX1, PRDX2, PRDX4, PRDX6, PRELID1, PRMT1, PRPF8, PSMA6, PSMB3, PSMD8, PSME1, PTRHD1, QARS, RAB13, RACK1, RANBP1, RBX1, RHOA, RNPEP, ROMO1, RPA3, RPL10A, RPL11, RPL12, RPL13,
RPL13A, RPL13AP6, RPL14, RPL15, RPL17, RPL18, RPL18AP3, RPL19, RPL21, RPL22, RPL23, RPL23A, RPL24, RPL26, RPL27A, RPL28, RPL29, RPL31, RPL32, RPL34, RPL35, RPL36, RPL4, RPL41, RPL7A,
RPL8, RPL9, RPLP0P6, RPLP1, RPLP2, RPS11, RPS12, RPS15, RPS15A, RPS17, RPS19, RPS2, RPS20, RPS21, RPS25, RPS5, RPS6, RPS7, RPS9, RPSA, SERF2, SKP1, SLC25A6, SLIRP, SNHG16,
SNHG19, SNHG29, SNRNP25, SNRPC, SNRPD2, SNRPD3, SNRPF, SPCS1, SRI, SRM, SSBP1, SSR4, STRA13, SUB1, TAGLN2, TALDO1, TBCA, TKT, TMA7, TMEM147, TMEM183BP, TMEM230, TMSB10, TOMM20, TOMM5,
TOMM6, TOMM7, TPI1, TRAPPC5, TRMT112, TRMT5, TXNDC12, TXNL4A, UBA52, UBE2S, UQCR10, UQCR11, UQCRC1, UQCRH, UQCRQ, UXT, VBP1, VDAC2, VIM, WDR83OS, YBX1, YWHAQ, ZCRB1

Down-regulated or lower (327):
KAT7 BZW1 GTF2IRD1 NAE1 RBM42 GTPBP4 BTG1 NME1 XIST IPO7 SESN1 RPS29 IRS4 IRX3 RGPD8 RAB9A PITPNB PUM1 POM121C RPRM LRATD2 PRNP ATF3 H1-10 UBB
MT-ATP6 SLC35G2 SRP9 CPSF4 RPS13 TUSC1 PCBP1 MSH6 AMZ2 VCP HSPA1A UBE2T SRP68 SYNGR2 EIF1 PIM3 PPP1R15B BRIX1 MT-CO2 ID2 FADS1 PHLDA3 HNRNPAB DUSP5 MCM3
METTL23 RACGAP1 CHD8 ATP6V0B DEGS1 PRC1 BLOC1S2 BAMBI FOXD1 TCEAL9 PSMG2 RAB1A UNG SEPHS2 RBM23 TRIB1 RTL6 DUSP14 RFC4 WEE1 ID4 RHPN2 MLLT11 RPL39 PRKAB1
DHX33 SOX4 MT-ND3 RBBP8 KLHL15 HSP90AA1 KCTD12 TTLL12 RRM2 KIFBP HOXA5 GADD45A ZNF503 NDEL1 SF3B4 CDK1 PPIF DNMT1 PNP DNAJB1 DCTPP1 PCLAF ATF4 EIF4H SLC38A2
TXLNG ADO MAP2K1 EEF1A1P9 RNF4 MRPL18 SINHCAF NCOA4 TAF7 EEF1A1 TMEM69 ATP5MC3 SAT1 OPHN1 NEFL SESN2 RPS4X HMGCS1 CMBL JUN BTG3 TRIM28 SPEN KPNB1 ACTG1
ZNF703 MRPL49 MAGEF1 CHTF8 WDR45B PLS3 TMEM97 CHSY1 RAN BRI3BP FOXC1 DDX3X IDI1 RPS23 ACTN4 UBA2 ADAMTS1 RPS3 FRAT2 EIF3D H3-3B UBC PPP1R8 YTHDF1 HIF1A
HNRNPR TRIP6 FDXR HSPA4L RAD51C MRFAP1 CCDC137 EIF3A USP9X MCM2 HOXA9 NDRG1 FBXO22 TMEM185B POP7 CDC6 INPP1 RPS24 HSPA1B PSMA4 RPS27L RIOX1 HSPH1 DCAF6 UHRF1
HSPE1 PRPF19 IFRD1 HMGB2 RBBP7 EXO1 TIPIN NUDT19 DTL TUBA1B GCLM HEY1 GORASP2 FEN1 MT-ND2 CEBPB NORAD TRIAP1 RGPD5 TNFRSF10B HLTF TFRC RPA2 RNPS1 CDKN1A
DUSP1 ZFAND5 DDIT4 FMR1 ASF1B UNC50 DNAJA1 ZIC2 PSMD12 RPL37A TACC3 EID2 AEN RTN4 F8A1 KIF5B CDIPT SRP19 WAC MRPL39 MELK NOP58 GMNN BRD3 KPNA2
TMEM250 ZWINT FAM219A TYMS SDC1 HNRNPH1 DUSP11 PHF13 SMG8 INSIG1 CDCA4 MFAP1 UBQLN2 MID1IP1 GOLPH3 SAC3D1 MRPS30 NOPCHAP1 DDX21 COQ8A EFNB2 MT-ND4 HSPA8 IRF2BPL TLNRD1
PANK1 TM2D3 PMAIP1 RTRAF GLA RBMS1 TXNRD1 SMNDC1 RCC2 IER5 RPL27 ZNF711 PPP2CB MAP3K21 CPSF7 E2F7 BRD2 XPC LBR SRXN1 NRARP BTG2 HNRNPF JUND MTIF2
CA2 HMG20A TOB1 TIMM21 CDKN1B SLIT2 DEK EIF4A2 DYNLT1 ACTMAP OTUD1 CCT3 CCT6A DNTTIP2 TIGAR CAMLG TCEAL8 BASP1 LRRC47 TUBB6 MINPP1 YTHDF2 USP1 RHOB PARP1
TUBB4B SELENOS RPS27A AHSA1 SCML2 MT-CO1 BMP2 TENT4A CEBPA PTP4A1 IER2 CBX1 ADRM1 HSP90AB1 RANGAP1 HNRNPA0 SYAP1 GTF2B NACA4P SLBP IMP3 EIF4A3 BAG3 TBK1 PCNA
SLFN11 WDR82
